Gene set: CPC006 MCF7 24H-pac 1-10.0
Species: Homo sapiens
Database: Enrichr library LINCS L1000 Chem Pert
Set type: genes differentially expressed after treatment with a drug or compound
Resource: https://clue.io/

Up-regulated or higher (118):
- OR2W1 (olfactory receptor family 2 subfamily W member 1)
- JPT2 (Jupiter microtubule associated homolog 2)
- ERAL1 (Era like 12S mitochondrial rRNA chaperone 1)
- CAV2 (caveolin 2)
- AMDHD2 (amidohydrolase domain containing 2)
- GABARAPL1 (GABA type A receptor associated protein like 1)
- AK2 (adenylate kinase 2)
- ALMS1 (ALMS1 centrosome and basal body associated protein)
- PIK3R3 (phosphoinositide-3-kinase regulatory subunit 3)
- ACVR1 (activin A receptor type 1)
- PKP3 (plakophilin 3)
- GGA2 (golgi associated, gamma adaptin ear containing, ARF binding protein 2)
- KIR2DS5 (killer cell immunoglobulin like receptor, two Ig domains and short cytoplasmic tail 5)
- HNF4G (hepatocyte nuclear factor 4 gamma)
- SMNDC1 (survival motor neuron domain containing 1)
- DNAH6 (dynein axonemal heavy chain 6)
- GTF2H3 (general transcription factor IIH subunit 3)
- ZWILCH (zwilch kinetochore protein)
- TANK (TRAF family member associated NFKB activator)
- COLGALT2 (collagen beta(1-O)galactosyltransferase 2)
- CACNA1G (calcium voltage-gated channel subunit alpha1 G)
- FAM13B (family with sequence similarity 13 member B)
- SH3BP5 (SH3 domain binding protein 5)
- NCAPD2 (non-SMC condensin I complex subunit D2)
- GADD45B (growth arrest and DNA damage inducible beta)
- APC2 (APC regulator of Wnt signaling pathway 2)
- GHR (growth hormone receptor)
- ASCL1 (achaete-scute family bHLH transcription factor 1)
- GHRHR (growth hormone releasing hormone receptor)
- TRIM13 (tripartite motif containing 13)
- ARHGAP22 (Rho GTPase activating protein 22)
- CEP76 (centrosomal protein 76)
- ABAT (4-aminobutyrate aminotransferase)
- LAMB4 (laminin subunit beta 4)
- TCAF1 (TRPM8 channel associated factor 1)
- BRAP (BRCA1 associated protein)
- AKT1 (AKT serine/threonine kinase 1)
- CCKBR (cholecystokinin B receptor)
- COX16 (cytochrome c oxidase assembly factor COX16)
- PLXNA1 (plexin A1)
- ESR1 (estrogen receptor 1)
- SLC22A1 (solute carrier family 22 member 1)
- ZWINT (ZW10 interacting kinetochore protein)
- PLCE1 (phospholipase C epsilon 1)
- NPHP4 (nephrocystin 4)
- APOE (apolipoprotein E)
- C19orf53 (chromosome 19 open reading frame 53)
- DCK (deoxycytidine kinase)
- DHX9 (DExH-box helicase 9)
- CREM (cAMP responsive element modulator)
- FCER1G (Fc epsilon receptor Ig)
- GRN (granulin precursor)
- ACAA2 (acetyl-CoA acyltransferase 2)
- SORBS3 (sorbin and SH3 domain containing 3)
- BAP1 (BRCA1 associated deubiquitinase 1)
- CAND1 (cullin associated and neddylation dissociated 1)
- PAX4 (paired box 4)
- CYP3A7 (cytochrome P450 family 3 subfamily A member 7)
- ENTPD4 (ectonucleoside triphosphate diphosphohydrolase 4)
- FAIM (Fas apoptotic inhibitory molecule)
- ITSN1 (intersectin 1)
- SPAG7 (sperm associated antigen 7)
- CARD8 (caspase recruitment domain family member 8)
- DCAF6 (DDB1 and CUL4 associated factor 6)
- ADH5 (alcohol dehydrogenase 5 (class III), chi polypeptide)
- MLNR (motilin receptor)
- TIPARP (TCDD inducible poly(ADP-ribose) polymerase)
- SMYD3 (SET and MYND domain containing 3)
- TENT4A (terminal nucleotidyltransferase 4A)
- ITGAV (integrin subunit alpha V)
- AASS (aminoadipate-semialdehyde synthase)
- HEMK1 (HemK methyltransferase 1, mitochondrial release factors N(5)-glutamine)
- PPP2R1B (protein phosphatase 2 scaffold subunit Abeta)
- COPZ1 (coat protein complex I subunit zeta 1)
- TLCD3A (TLC domain containing 3A)
- DOCK9 (dedicator of cytokinesis 9)
- FLJ42627 (uncharacterized LOC645644)
- CCDC59 (coiled-coil domain containing 59)
- CD300A (CD300a molecule)
- H2BC8 (H2B clustered histone 8)
- CDC27 (cell division cycle 27)
- RAP1GAP (RAP1 GTPase activating protein)
- UBQLN2 (ubiquilin 2)
- CTDSP2 (CTD small phosphatase 2)
- CDKN2D (cyclin dependent kinase inhibitor 2D)
- EPS8L2 (EPS8 signaling adaptor L2)
- PRCP (prolylcarboxypeptidase)
- ARID5B (AT-rich interaction domain 5B)
- CRELD2 (CRELD disulfide isomerase 2)
- DYRK2 (dual specificity tyrosine phosphorylation regulated kinase 2)
- ARHGAP19 (Rho GTPase activating protein 19)
- GOLPH3 (golgi phosphoprotein 3)
- CPD (carboxypeptidase D)
- ATRX (ATRX chromatin remodeler)
- STIMATE (STIM activating enhancer)
- FOXL1 (forkhead box L1)
- NKAPD1 (NKAP domain containing 1)
- ADAM17 (ADAM metallopeptidase domain 17)
- EHD3 (EH domain containing 3)
- CDC42EP1 (CDC42 effector protein 1)
- SND1-IT1 (SND1 intronic transcript 1)
- GATD3 (glutamine amidotransferase class 1 domain containing 3)
- NOP14-AS1 (NOP14 antisense RNA 1)
- CRCP (CGRP receptor component)
- MPC2 (mitochondrial pyruvate carrier 2)
- CNPPD1 (cyclin Pas1/PHO80 domain containing 1)
- HOMER2 (homer scaffold protein 2)
- PECR (peroxisomal trans-2-enoyl-CoA reductase)
- DDB2 (damage specific DNA binding protein 2)
- IFT122 (intraflagellar transport 122)
- PRDM16 (PR/SET domain 16)
- CBLL1 (Cbl proto-oncogene like 1)
- CAND2 (cullin associated and neddylation dissociated 2 (putative))
- GNL3L (G protein nucleolar 3 like)
- GTF2E2 (general transcription factor IIE subunit 2)
- ADM (adrenomedullin)
- ABCA1 (ATP binding cassette subfamily A member 1)
- BIRC2 (baculoviral IAP repeat containing 2)

Down-regulated or lower (50):
- CARMIL1 (capping protein regulator and myosin 1 linker 1)
- PSMB10 (proteasome 20S subunit beta 10)
- GNAL (G protein subunit alpha L)
- RFC2 (replication factor C subunit 2)
- CDK6 (cyclin dependent kinase 6)
- EED (embryonic ectoderm development)
- RTN3 (reticulon 3)
- AAGAB (alpha and gamma adaptin binding protein)
- ACAA1 (acetyl-CoA acyltransferase 1)
- TAF6 (TATA-box binding protein associated factor 6)
- DHRS2 (dehydrogenase/reductase 2)
- APRT (adenine phosphoribosyltransferase)
- CASK (calcium/calmodulin dependent serine protein kinase)
- CPOX (coproporphyrinogen oxidase)
- AGFG2 (ArfGAP with FG repeats 2)
- GAS7 (growth arrest specific 7)
- BABAM2 (BRISC and BRCA1 A complex member 2)
- ABRAXAS2 (abraxas 2, BRISC complex subunit)
- VAMP2 (vesicle associated membrane protein 2)
- DDX19A (DEAD-box helicase 19A)
- HGFAC (HGF activator)
- GGTLC2 (gamma-glutamyltransferase light chain 2)
- ADAM22 (ADAM metallopeptidase domain 22)
- PRKCD (protein kinase C delta)
- HSP90AB1 (heat shock protein 90 alpha family class B member 1)
- CPNE6 (copine 6)
- WNT6 (Wnt family member 6)
- ACOT7 (acyl-CoA thioesterase 7)
- NPAS2 (neuronal PAS domain protein 2)
- IL17RC (interleukin 17 receptor C)
- H3-3B (H3.3 histone B)
- SKP1 (S-phase kinase associated protein 1)
- ACRV1 (acrosomal vesicle protein 1)
- PAICS (phosphoribosylaminoimidazole carboxylase and phosphoribosylaminoimidazolesuccinocarboxamide synthase)
- ARHGEF18 (Rho/Rac guanine nucleotide exchange factor 18)
- AOAH (acyloxyacyl hydrolase)
- DMP1 (dentin matrix acidic phosphoprotein 1)
- FAP (fibroblast activation protein alpha)
- MBD1 (methyl-CpG binding domain protein 1)
- SESN1 (sestrin 1)
- DAXX (death domain associated protein)
- NRAS (NRAS proto-oncogene, GTPase)
- DKFZP434A062 (uncharacterized LOC26102)
- HS3ST1 (heparan sulfate-glucosamine 3-sulfotransferase 1)
- GFI1B (growth factor independent 1B transcriptional repressor)
- FYN (FYN proto-oncogene, Src family tyrosine kinase)
- CLUL1 (clusterin like 1)
- ANKRD36BP2 (ankyrin repeat domain 36B pseudogene 2)
- SBSPON (somatomedin B and thrombospondin type 1 domain containing)
- GABRE (gamma-aminobutyric acid type A receptor subunit epsilon)
